NKX25 SHRNA H1 HUMAN GSE69618 DAY10 RNASEQ
Homo sapiens, Enrichr library TF Perturbations Followed by Expression

Study: GSE69618
Set type: genes differentially expressed after knockdown, knockout, mutation or overexpression of the named gene
Resource: http://www.ncbi.nlm.nih.gov/geo/

Up-regulated or higher (581):
ABCA1, ACAA1, ACADVL, ACIN1, ACLY, ACTB, ACTG1, ACTN1, ACTN4, ACTR2, ADAM19, ADAM9, ADAMTS12, ADAMTS9, ADAMTSL3, ADAR, ADD1, AFDN, AFF4, AFP, AGRN, AHNAK, AHSG, AKAP12, AKAP13,
AKAP9, ALDH1A1, ALPK3, ANKS1A, ANXA2, ANXA4, ANXA5, AP2B1, APLP2, APOA1, APOA2, APOA4, APOB, APOC1, APOC3, APOE, APP, ARPC2, ASB3, ASH2L, ASPH, ASTN2, ATP1A1, ATP2A2, ATP2C1,
ATP5F1A, ATP9B, ATXN3, B4GALT1, BIN1, BIRC6, BLOC1S6, BLTP3A, BZW1, CACNA2D1, CALD1, CALM1, CALM2, CALM3, CALR, CALU, CANX, CAP1, CAPN2, CAPRIN1, CATSPERG, CBX5, CCND2, CCNL2, CCT6A,
CD164, CD24, CD63, CD99, CDC42, CDH2, CDH6, CDKL5, CDKN1C, CEP350, CFAP54, CFL1, CFLAR, CHD4, CKB, CLIC1, CLIP1, CLTC, CLU, CNOT1, COL18A1, COL1A1, COL1A2, COL27A1, COL3A1,
COL4A1, COL4A2, COL4A5, COL5A1, COL5A2, COL6A1, COL6A2, COPA, COPB1, COPB2, CORO1C, CREB3L2, CSDE1, CTNNA1, CTNNB1, CTNND1, CTSB, CTTN, CUBN, CYSLTR1, DBN1, DCTN5, DDX17, DDX3X, DDX5,
DDX6, DHCR24, DNAJC10, DNMT3A, DPYSL3, DSP, DST, DYNC1H1, ECHDC2, EEF1A1, EEF1G, EEF2, EFNB2, EIF3C, EIF4A1, EIF4A2, EIF4B, EIF4EBP2, EIF4G1, EIF4G2, EIF6, ENAH, ENO1, EXT1, EZR,
F11R, F2RL1, FADS2, FARP1, FAT1, FAT3, FBN1, FDPS, FGA, FGB, FGFR2, FGG, FILIP1L, FKBP10, FLNA, FLNB, FLRT2, FLRT3, FN1, FRAS1, FREM1, FRK, FRZB, FSCN1, FSIP2,
FSTL1, FTH1, FTL, FTO, FZD5, G3BP1, GAPDH, GATM, GDI2, GFPT1, GJA1, GLUD1, GNAS, GNB1, GNS, GOLGA3, GPC3, GPX4, GSTA2, GSTP1, GTF2I, H3-3A, H3-3B, HACD3, HBA1,
HBE1, HBG2, HBZ, HDLBP, HECTD1, HERC2P2, HIF1A, HIPK2, HLA-DQA1, HMGCR, HMGCS1, HMGCS2, HNF4A, HNRNPA1, HNRNPA2B1, HNRNPC, HNRNPH1, HNRNPK, HNRNPU, HSP90AA1, HSP90AB1, HSP90B1, HSPA4, HSPA5, HSPA8,
HSPG2, HUWE1, IARS1, IDH1, IGF1R, IGF2, IGF2BP1, IGF2R, IGFBP3, IL6ST, ILF3, INPP5F, IQGAP1, ITGB1, KDELR2, KIAA1328, KIF1C, KLC1, KMT2D, KPNA5, KRT18, KRT19, KRT8, KYNU, LAMA1,
LAMA5, LAMB1, LARP1, LASP1, LDHB, LENG8, LIFR, LIN28A, LIPG, LPP, LSS, LUM, LY6E, MACF1, MAGED1, MAGED2, MAN2A1, MAP4, MAP4K4, MAPK1, MAPK8IP3, MARCKS, MATR3, MCFD2, MDK,
MDM2, MEST, MFGE8, MICAL2, MIPOL1, MLEC, MORC4, MORF4L1, MORF4L2, MSMO1, MT-ATP6, MT-CO1, MT-CO2, MT-CO3, MT-CYB, MT-ND1, MT-ND2, MT-ND4, MT-ND4L, MT-ND5, MTRNR2L1, MTRNR2L10, MTRNR2L11, MTRNR2L4, MTRNR2L8,
MYH10, MYH9, MYL6, MYO1B, MYO9A, MYOF, MYRF, NACA, NAP1L1, NCOA4, NCOR1, NDST1, NEDD4, NFAT5, NKTR, NONO, NPEPPS, NPM1, NPPB, NRDC, NRSN1, NSD1, NUCLEOLIN, OAZ1, OCLN,
ORC4, P4HA1, P4HB, PABPC1, PCBP2, PCDH7, PCSK5, PCSK7, PDE5A, PDIA3, PDIA6, PEAK1, PEBP1, PFN1, PGAM4, PGK1, PIEZO1, PIEZO2, PITX2, PLCG1, PLCG2, PLEC, PLEKHG3, PLLP, PLS3,
PLXNA3, POLR2J3, PPEF2, PPIA, PPIB, PRDX1, PRKDC, PROM1, PRRC2B, PRRC2C, PRTG, PTBP1, PTCH2, PTK2, PTPN13, PTPRF, PTPRM, PTTG1IP, PVR, PXDN, QPRT, RAB3B, RABL6, RACK1, RAD23B,
RANBP2, RAP1B, RASEF, RBM39, RDX, RESF1, RHOA, RHOBTB3, RHOC, RIMBP3C, RNF213, RPAP2, RPL10A, RPL11, RPL12, RPL13A, RPL14, RPL15, RPL17, RPL18, RPL18A, RPL19, RPL21, RPL23, RPL23A,
RPL26, RPL27, RPL27A, RPL28, RPL29, RPL3, RPL30, RPL31, RPL32, RPL34, RPL35, RPL35A, RPL36, RPL37, RPL37A, RPL38, RPL39, RPL4, RPL41, RPL5, RPL6, RPL7, RPL7A, RPL7L1, RPL8,
RPL9P8, RPLP0, RPLP1, RPLP2, RPN1, RPN2, RPS10, RPS11, RPS14, RPS15, RPS15A, RPS17, RPS18, RPS19, RPS2, RPS20, RPS23, RPS24, RPS25, RPS27, RPS27A, RPS29, RPS3, RPS3A, RPS4X,
RPS5, RPS6, RPS7, RPS8, RPSA, RRBP1, RSL24D1, RSRP1, S100A10, S100A6, SACK1A, SACK1F, SCARB1, SCARB2, SDC4, SEC31A, SEC61A1, SEPTIN11, SEPTIN6, SEPTIN7, SEPTIN9, SERF2, SERINC5, SERPINA1, SERPINH1,
SESN3, SET, SF3B1, SFPQ, SFT2D2, SHISA5, SHISA9, SIAE, SLC22A5, SLC25A21, SLC25A29, SLC25A3, SLC2A1, SLC2A3, SLC4A8, SLC7A2, SLC7A5, SLCO2B1, SMAD2, SMG1, SND1, SOD2, SON, SOX4, SPAG9,
SPARC, SPECC1, SPHKAP, SPINT2, SPTAN1, SPTBN1, SPTLC3, SRRM2, SSR1, SULT1B1, SURF4, SYAP1, TAGLN, TAGLN2, TAOK1, TAPBP, TBC1D8B, TFPI, TGFBI, TGFBR3, TLN1, TLN2, TMBIM6, TMED9, TMEM123,
TMEM141, TMEM45A, TMSB10, TMSB4X, TNPO1, TNS3, TOR1AIP2, TOX4, TPI1, TPM3, TPM4, TPT1, TRIM24, TRIO, TRIP12, TSPAN3, TTC3, TTR, TUBA1A, TUBA1B, TUBA1C, TUBB2A, UACA, UBA1, UBA52,
UBB, UBC, UBR4, USP22, UTRN, VCAN, VCL, VCP, VIM, VPS13A, VTN, WDPCP, WDR1, WDR74, WNK1, WSB1, XRCC5, XRCC6, YBX1, YWHAE, YWHAZ, ZFHX3, ZNF117, ZNF207, ZNF354B,
ZNF431, ZNF445, ZNF587, ZNF814, ZNF826P, ZNF91

Down-regulated or lower (19):
- STUM (stum, mechanosensory transduction mediator homolog)
- EMC10 (ER membrane protein complex subunit 10)
- RYR2 (ryanodine receptor 2)
- NEBL (nebulette)
- MYL7 (myosin light chain 7)
- VCAM1 (vascular cell adhesion molecule 1)
- TNNT2 (troponin T2, cardiac type)
- TNNI1 (troponin I1, slow skeletal type)
- MTRNR2L12 (MT-RNR2 like 12 (pseudogene))
- ALPK2 (alpha kinase 2)
- XPO4 (exportin 4)
- BMP5 (bone morphogenetic protein 5)
- PDPK1 (3-phosphoinositide dependent protein kinase 1)
- MYH6 (myosin heavy chain 6)
- FBN2 (fibrillin 2)
- SLC8A1 (solute carrier family 8 member A1)
- TTN (titin)
- MTRNR2L6 (MT-RNR2 like 6 (pseudogene))
- COL2A1 (collagen type II alpha 1 chain)
